Organism: Homo sapiens
Source: Harmonizome dataset LINCS L1000 CMAP Signatures of Differentially Expressed Genes for Small Molecules
Set type: small molecule perturbation
Association: gene-small molecule associations by differential expression of gene following small molecule perturbation
Measurement: gene expression by L1000 assay

Increased expression (89):
JPT1 ADIPOQ ZNF586 PEG3 VAMP3 FABP1 PPP1R3C ADCY9 DHRS2 LGALS4 FLRT2 1060P11.3 SGK1 GLCE PLAGL1 TFAP2C SCGB1D2 PKP2 H2BC4 PRKAR2B LAMP5 TUFT1 CFD ADIRF NRGN
ZNF451 AOX1 PCSK5 CA2 IL6ST SERINC5 PLIN1 NOSIP TAX1BP3 EGLN3 PAPSS2 STK38 PCK1 INSIG1 RNASE1 ID1 FEZ1 FILIP1L AKAP8L GDE1 CD36 EPHX1 ADI1 RPS6KA2 ALDH2
GSDMB LPL CTH MTSS1 CIRBP SEMA6A SCD ITSN1 TLR4 NPR3 CDH1 TKTL1 KDM3A FABP4 SLC12A2 H1-2 IFI27 CALM1 WASHC4 GPX4 GSTM3 DAAM2 STAR APMAP DAB2
ZCCHC14 PPARG LGMN BNIP3L AZGP1 H2BC5 PLAAT3 RNF130 H2AC6 PTGER4 NMU SCGB2A2 TXNIP TRIM36

Decreased expression (77):
ACP6 ADGRE5 ALDH1A1 ALOX5AP ATXN10 CA12 CD48 CD69 CDC45 CDK14 CP CXCL1 DCTD DNAJC12 DUSP6 EVL FABP5 FAM30A FAM3C FGA FGG GTF3A HOXA10 IFRD2 IGHD
IGHM IPO5 ITGB1BP1 JADE2 KCNN4 LRRFIP1 MAK16 MAT2A MLLT11 MRPL3 MUC16 MYC NME1 P4HTM PAICS PARVB PAX5 PCLAF PDLIM5 PERP PFN2 PGGHG PIH1D1 POU2AF1 PTPN6
PTPRC RASGRP1 RRP12 RRS1 SAMD4A SCEL SEPTIN9 SERPINA1 SMYD2 SPRY2 STAP1 TCIM TFPI2 TGM2 TIMM9 TLE2 TLE5 TMEM109 TMEM97 TNC TNS3 TTR UBE2E1 VCAN XPO7
YME1L1 ZMIZ1

Set: BRD-K64890080_BI 2536_WSUDLCL2_6.0_h_10.0_um
